# BRD-K24496482_SB590885_SKBR3_3_h_3.33_um

Organism: Homo sapiens
Source: Harmonizome dataset LINCS L1000 CMAP Signatures of Differentially Expressed Genes for Small Molecules
Set type: small molecule perturbation
Association: gene-small molecule associations by differential expression of gene following small molecule perturbation
Measurement: gene expression by L1000 assay

Increased expression (44):
CSRP2, 1060P11.3, IER3, S100P, PMP22, GPR37, CYP1B1, RHOB, CDKN1A, TNFAIP3, PMP2, ABL1, ALDOB, IFI27, SEMA3C, XIST, FOXF1, FHL2, AHNAK, CCN1, MX1, OLFM4, KLF4, SERPINB4, SGK1,
VAV3, AQP3, LITAF, MSMB, SERPINB3, SLC7A11, FBLN1, PALLD, SORD, C6orf62, GDF15, ISG15, CCL2, F3, CCN2, TUBB2A, CERS2, IKZF1, NIBAN1

Decreased expression (23):
- AKR1C3 (aldo-keto reductase family 1 member C3)
- CASP2 (caspase 2)
- CCND2 (cyclin D2)
- CHGB (chromogranin B)
- CP (ceruloplasmin)
- CPE (carboxypeptidase E)
- DDX3Y (DEAD-box helicase 3 Y-linked)
- DEPP1 (DEPP autophagy regulator 1)
- EIF1AY (eukaryotic translation initiation factor 1A Y-linked)
- GRB7 (growth factor receptor bound protein 7)
- JADE2 (jade family PHD finger 2)
- KCNMA1 (potassium calcium-activated channel subfamily M alpha 1)
- KDM5D (lysine demethylase 5D)
- KRT14 (keratin 14)
- MXRA7 (matrix remodeling associated 7)
- NCK1 (NCK adaptor protein 1)
- PLAAT3 (phospholipase A and acyltransferase 3)
- PLEKHM1 (pleckstrin homology and RUN domain containing M1)
- RARRES2 (retinoic acid receptor responder 2)
- RPS4Y1 (ribosomal protein S4 Y-linked 1)
- SCG5 (secretogranin V)
- SCGB1D2 (secretoglobin family 1D member 2)
- SLC5A3 (solute carrier family 5 member 3)
